# Nucleotide Excision Repair Step 2: DNA Helix Un-Winding CHDI110

Organism: Homo sapiens
Source: Enrichr library HDSigDB Human 2021
Set type: gene signatures collected for Huntington's disease research
Resource: https://www.hdinhd.org/

Genes (14):
GTF2H2C, CCNH, GTF2H1, TCEA2, GTF2H2, TCEA1, ERCC3, MNAT1, TP53, GTF2H5, GTF2H3, ERCC2, GTF2H4, GTF2H2C_2
